Organism: Homo sapiens
Source: Harmonizome dataset Tahoe Therapeutics Tahoe 100M Perturbation Atlas
Set type: drug perturbation
Association: gene-drug perturbation associations by differential expression of gene following drug perturbation
Measurement: gene expression by RNA-seq

Increased expression (100):
MBNL2, HSPA5, ZMYM2, FNDC3B, FNIP1, BTBD9, B4GALT5, MCTP2, FNDC3A, SREBF2, GRK3, CANX, USP3, SNTB1, PCCA, YEATS2, RNF149, HELZ, GBE1, KDM6A, SEC24D, PTEN, UBAC2, ATP2C2, TMEM39A,
UTY, STARD4, UBR5, CHST11, USPL1, MGAT5, PUM2, METTL15, PDK3, PHF3, KMT2C, P4HA1, KDM3A, CAMTA1, KAZN, RBM26, OGT, GOLGA4, UBR2, KIF16B, BIRC6, OGA, RBM39, TM9SF2, CLTC,
TAS2R14, SBF2, LCORL, ZFC3H1, BRWD3, ARFGEF2, PPP6R3, PPARGC1A, UBA6, COG3, PHC3, DYRK1A, PMM2, PDS5B, RAB6A, HDLBP, PTPRJ, NR6A1, SEC61A1, TUBGCP3, ITCH, RAB1A, STK39, ZNF638, PRELID2,
SCD, GOLGA3, COG6, AP3B1, KANSL1, ZDHHC20, ERP44, MATR3, AHI1, RBM33, LRRC1, SAMD4A, GRIN2B, FDPS, RNF43, TRPC4AP, SCFD1, SUCO, ZNRF3, DSCAM, FHIP1A, MSI2, TBL1XR1, HBS1L, MON2

Decreased expression (100):
- B2M (beta-2-microglobulin)
- GAPDH (glyceraldehyde-3-phosphate dehydrogenase)
- LMO7 (LIM domain 7)
- TPT1 (tumor protein, translationally-controlled 1)
- LCN2 (lipocalin 2)
- EGR1 (early growth response 1)
- C6orf132 (chromosome 6 open reading frame 132)
- IFI6 (interferon alpha inducible protein 6)
- HLA-B (major histocompatibility complex, class I, B)
- ANXA2 (annexin A2)
- RNF213 (ring finger protein 213)
- MYO1E (myosin IE)
- FTL (ferritin light chain)
- LOC102724023 (glutamine amidotransferase class 1 domain containing 3B)
- IFI27 (interferon alpha inducible protein 27)
- PERP (p53 apoptosis effector related to PMP22)
- EPSTI1 (epithelial stromal interaction 1)
- AREG (amphiregulin)
- PTMA (prothymosin alpha)
- EZR (ezrin)
- STAT1 (signal transducer and activator of transcription 1)
- MX2 (MX dynamin like GTPase 2)
- PABPC1 (poly(A) binding protein cytoplasmic 1)
- TMSB10 (thymosin beta 10)
- RPS6 (ribosomal protein S6)
- PKM (pyruvate kinase M1/2)
- SP100 (SP100 nuclear body protein)
- RAB7A (RAB7A, member RAS oncogene family)
- ITGA6 (integrin subunit alpha 6)
- MT2A (metallothionein 2A)
- RPL23 (ribosomal protein L23)
- SPTBN1 (spectrin beta, non-erythrocytic 1)
- RPL35A (ribosomal protein L35a)
- DNAJC15 (DnaJ heat shock protein family (Hsp40) member C15)
- TJP1 (tight junction protein 1)
- CYP3A5 (cytochrome P450 family 3 subfamily A member 5)
- MX1 (MX dynamin like GTPase 1)
- EIF1 (eukaryotic translation initiation factor 1)
- RIGI (RNA sensor RIG-I)
- TMC5 (transmembrane channel like 5)
- GCLC (glutamate-cysteine ligase catalytic subunit)
- RPLP1 (ribosomal protein lateral stalk subunit P1)
- ELF3 (E74 like ETS transcription factor 3)
- IRF1 (interferon regulatory factor 1)
- STAT3 (signal transducer and activator of transcription 3)
- SLC38A1 (solute carrier family 38 member 1)
- JUN (Jun proto-oncogene, AP-1 transcription factor subunit)
- EIF2AK2 (eukaryotic translation initiation factor 2 alpha kinase 2)
- ACTG1 (actin gamma 1)
- EFNB2 (ephrin B2)
- CST3 (cystatin C)
- NCKAP5 (NCK associated protein 5)
- S100A10 (S100 calcium binding protein A10)
- HSP90B1 (heat shock protein 90 beta family member 1)
- INTS6 (integrator complex subunit 6)
- HSP90AA1 (heat shock protein 90 alpha family class A member 1)
- HLA-C (major histocompatibility complex, class I, C)
- VCL (vinculin)
- RPL19 (ribosomal protein L19)
- LRCH1 (leucine rich repeats and calponin homology domain containing 1)
- SQSTM1 (sequestosome 1)
- IFITM3 (interferon induced transmembrane protein 3)
- CLDN4 (claudin 4)
- RPS19 (ribosomal protein S19)
- HLA-A (major histocompatibility complex, class I, A)
- IFIT3 (interferon induced protein with tetratricopeptide repeats 3)
- ZMYND8 (zinc finger MYND-type containing 8)
- TNFRSF21 (TNF receptor superfamily member 21)
- CCNL1 (cyclin L1)
- FOS (Fos proto-oncogene, AP-1 transcription factor subunit)
- LOC112694756 (uncharaterized LOC112694756)
- TSC22D1 (TSC22 domain family member 1)
- ZSWIM6 (zinc finger SWIM-type containing 6)
- RPLP2 (ribosomal protein lateral stalk subunit P2)
- TPI1 (triosephosphate isomerase 1)
- POTEF (POTE ankyrin domain family member F)
- RPS27 (ribosomal protein S27)
- MACC1 (MET transcriptional regulator MACC1)
- STK24 (serine/threonine kinase 24)
- PARP14 (poly(ADP-ribose) polymerase family member 14)
- EXT1 (exostosin glycosyltransferase 1)
- SERPINB1 (serpin family B member 1)
- DSTN (destrin, actin depolymerizing factor)
- BPTF (bromodomain PHD finger transcription factor)
- RPS8 (ribosomal protein S8)
- NFKBIZ (NFKB inhibitor zeta)
- NFAT5 (nuclear factor of activated T cells 5)
- IRS2 (insulin receptor substrate 2)
- SYNE2 (spectrin repeat containing nuclear envelope protein 2)
- UBC (ubiquitin C)
- XAF1 (XIAP associated factor 1)
- YWHAZ (tyrosine 3-monooxygenase/tryptophan 5-monooxygenase activation protein zeta)
- HLA-E (major histocompatibility complex, class I, E)
- GPRC5A (G protein-coupled receptor class C group 5 member A)
- RPL31 (ribosomal protein L31)
- GCC2 (GRIP and coiled-coil domain containing 2)
- RPL34 (ribosomal protein L34)
- VMP1 (vacuole membrane protein 1)
- RRBP1 (ribosome binding protein 1)
- MCL1 (MCL1 apoptosis regulator, BCL2 family member)

Gene set: Doxycycline (monohydrate)_COLO 205
Doxycycline (monohydrate) perturbation in COLO 205 cell line (Tahoe Therapeutics)
